Mouse Striatum Drd1 Medium Spiny Neuron Markers PMID19013282
Mus musculus, Enrichr library HDSigDB Mouse 2021

Study: PMID:19013282
Set type: gene signatures collected for Huntington's disease research
Resource: https://www.hdinhd.org/

Genes (667):
Aacs, Aar2, Aars2, Abcb10, Abhd17c, Abhd8, Ablim2, Acox1, Actr3b, Adcy3, Adra2c, Aftph, Agfg2, Ahnak, Akap10, Akt2, Amer1, Ampd2, Amz1, Angel2, Ankrd11, Ankrd6, Ap1m1, Ap1s3, Ap2a2,
Ap3b2, Ap3s2, Ap5s1, Apba3, Arel1, Arfip2, Arhgap11a, Arhgef25, Arhgef4, Arl15, Arrdc4, Asb2, Asb8, Ash1l, Asic4, Asns, Atg12, Atg13, Atg14, Atg2b, Atg5, Atmin, Atp13a2, Atp6v1c2, Atp6v1e1,
Atp9b, Atrip, Atrx, Atxn7l1, Atxn7l3, Auts2, Axin1, B4galt3, B4galt6, Bag4, Bap1, Bbs9, Bcl2l11, Bcl9l, Bcr, Bend4, Bin3, Bloc1s3, Bloc1s6, Bnip5, Borcs6, Brd1, Brd2, Brd3os, Brpf3,
Btbd9, Bub3, C2cd3, Cacna1b, Cacnb2, Cacnb3, Camkk2, Camsap1, Camsap2, Camta2, Cap1, Capn7, Cbfa2t3, Ccar2, Ccdc43, Cckbr, Ccn2, Ccsap, Cd99l2, Cdh13, Cdk12, Cdk5, Cdk5r1, Cdkl4, Cdkn2aip,
Cebpa, Celf3, Cenpb, Cep131, Cep170b, Cep95, Cfap410, Chchd4, Chmp1a, Chn1, Chp1, Chtf8, Cic, Cish, Clcn5, Cmpk2, Cmtr2, Cog1, Copb2, Cpne6, Cpne8, Cptp, Crtc1, Cry2, Csnk1d,
Csnk2a1, Ctnnb1, Cttnbp2, Cul9, Dact2, Dact3, Dapk1, Dcaf12, Dcaf15, Dcaf5, Decr2, Dera, Det1, Dgcr2, Dgkb, Dhdds, Dhx33, Dhx38, Dhx9, Dis3l2, Dnaja3, Dnaja4, Dnajc10, Dnmt3a, Doc2b,
Dok7, Dpf1, Dpp9, Drd1, Dtna, Dtymk, Dusp22, Dusp8, Dync2i2, E2f1, Ebf1, Ecd, Ecsit, Eefsec, Eftud2, Egln1, Egln2, Eif2b2, Eif4e2, Eif4enif1, Eipr1, Elac1, Elac2, Elapor1, Ell,
Elp3, Elp6, Eml2, Ensa, Ep400, Epor, Erc1, Ercc2, Ercc4, Esrra, Esrrb, Exoc6, Extl1, Eya1, Ezr, Fam135a, Fam171a2, Fam219a, Fam43b, Fbrsl1, Fbxl19, Fbxo25, Fbxo31, Fbxo41, Fbxo45,
Fbxw2, Fbxw9, Fgf3, Fiz1, Fkbpl, Flrt3, Foxk2, Foxo3, Frat2, Frmpd3, Fundc2, Fus, Fzr1, Gad1, Gart, Gclc, Gcn1, Gfm2, Gfra4, Gga2, Gid4, Gigyf1, Gipc2, Gmcl1, Gnb4,
Gnb5, Golga7b, Gopc, Gorasp1, Gpaa1, Gpn2, Grk6, Gsk3b, Gsr, Gtf2h3, Gtf2i, Gtf3c2, Gtpbp2, Gys1, Hace1, Hcn3, Hdac5, Hdgfl2, Hectd1, Hepacam, Hey1, Hikeshi, Hip1r, Hmgxb4, Hras,
Hrk, Hs2st1, Hs3st5, Iba57, Icam5, Igfbp4, Ighmbp2, Ikzf4, Il20ra, Il34, Inpp4a, Ints5, Ints8, Ip6k1, Ipmk, Iqsec2, Irak1bp1, Irf2bpl, Irgq, Isoc1, Itpa, Itpka, Itpr1, Jag2, Jak1,
Jak2, Jakmip1, Jarid2, Jmjd1c, Jmjd6, Jph3, Kalrn, Katnip, Kcna6, Kcnab1, Kcnip2, Kcnj11, Kctd13, Kctd20, Kctd8, Kdm1a, Kdm4b, Kdm6b, Keap1, Kif17, Kif21a, Klhl1, Klhl11, Klhl21, Klhl8,
Kmt2e, Knop1, Kptn, Lancl2, Larp4, Ldah, Ldb2, Letmd1, Lingo2, Lman2l, Lmo4, Lnpep, Lnx1, Lpcat1, Lpcat4, Lrrc1, Lrrc10b, Lrrc20, Lsm12, Lsm2, Lypla2, Mafk, Map2k5, Map3k5, Map4k2,
Map4k3, Map4k5, Mapk1, Marchf5, Marchf7, Marchf9, Mark2, Matk, Mcemp1, Mcmbp, Med14, Med28, Mef2c, Mef2d, Men1, Mettl17, Mettl18, Mfhas1, Mgat4b, Mgll, Mier2, Minpp1, Mllt6, Mmab, Mn1,
Mocs3, Mpdz, Mpped1, Msc, Msl1, Mtch1, Mtfmt, Mtmr1, Mtmr12, Mtmr6, Mto1, Mvb12a, Mxd4, Myo1b, Nampt, Napg, Narf, Nav3, Ncald, Ncaph2, Ncln, Ncor1, Nek2, Neu2, Neurl1b,
Nf1, Ninj1, Nipbl, Noc4l, Nol8, Npas2, Nploc4, Nr4a2, Nrf1, Nrip1, Nrxn3, Nsd3, Nsmce4a, Nsmf, Nsun3, Ntpcr, Nufip2, Nup153, Nxph3, Oga, Oip5, Orai2, Osbpl7, Otud7a, Pabpc4,
Pacs1, Pak6, Palm, Pard3, Parp1, Pars2, Pcdh11x, Pcif1, Pde10a, Pde8b, Pdxp, Pdyn, Peg3, Per3, Pex1, Pex11b, Phf20, Phf21a, Phf24, Phtf1, Pi4k2a, Pik3cb, Pik3r2, Pim2, Pip5k1a,
Pitpnc1, Pitpnm1, Pitpnm3, Pkmyt1, Plaa, Plch2, Plcl2, Plxnb2, Pnma2, Pnpo, Pogk, Polr1a, Ppihl, Ppil1, Ppm1d, Ppp1r10, Ppp1r37, Ppp1r3f, Ppp2r2a, Ppp4c, Prag1, Prdx3, Preb, Prelid3a, Prkar1b,
Prkch, Prmt1, Prmt6, Prmt8, Prorp, Prr3, Prrt3, Prss12, Psd, Pskh1, Psmd11, Ptch1, Pten, Ptpa, Ptpn9, Pum1, Pum2, Pus10, Pus7l, Pwwp2b, Rab11b, Rab11fip3, Rab11fip4, Rab15, Rab22a,
Rab36, Rab40b, Rab43, Rabggta, Rad51d, Ranbp2, Rapgef1, Rasl10a, Rasl10b, Rbbp6, Rbfox3, Rcan1, Rcc2, Rccd1, Rce1, Reep6, Rfc5, Rfx7, Rgl1, Rgs12, Rhobtb2, Rictor, Rimklb, Rims4, Rin1,
Riok1, Rnf111, Rnf114, Rnf14, Rnf166, Rnf19b, Rnf6, Rps6ka2, Rps6ka3, Rps6kc1, Rtcb, Rtl5, Rusc2, Sae1, Satb2, Sbk1, Sbno1, Scaper, Scrn1, Scyl1, Scyl2, Sdad1, Sdr42e1, Sec14l1, Sec16a,
Sec22b, Sec23ip, Secisbp2, Seh1l, Sema6a, Sertad2, Sertad4, Sesn1, Setx, Sf3b3, Sfxn1, Sgsm3, Shf, Shmt2, Sin3a, Ski, Slc1a4, Slc25a11, Slc25a26, Slc25a51, Slc35d3, Slc35h1, Slc52a2, Slc6a17, Slc9a6,
Smad3, Smad4, Smg1, Smpd3, Smyd5, Snph, Snx27, Socs7, Sos2, Spata13, Spata2, Speg, Spns1, Spop, Sppl2b, Sppl3, Spryd3, Src, Srebf2, Ssr1, Stam2, Stk11, Stk11ip, Stk32c, Stk4,
Stoml2, Stum, Stx16, Stx6, Supv3l1, Suv39h2, Sv2b, Syndig1, Synm, Synpo, Syt7, Tada2b, Taf4, Taok3, Tasp1, Tbc1d16, Tbc1d20, Tbc1d2b, Tbkbp1, Tbr1, Tbrg4, Tcaf1, Tef, Tfg, Thra,
Timm29, Tle1, Tmed1, Tmem120a, Tmem40, Tnfaip3, Tnrc6c, Togaram1, Trak1, Trappc14, Trio, Trmt1, Tro, Trpm2, Tsc22d3, Tsnax, Ttc5, Ttll1, Ttll11, Tubgcp5, Tyro3, Uap1, Ube2g2, Ube4b, Ublcp1,
Ubox5, Ubr5, Umps, Unc13a, Urgcp, Uroc1, Usf1, Usp12, Usp20, Usp31, Usp46, Usp5, Usp7, Vps18, Wdfy1, Wdr48, Wdr55, Wee1, Wipi2, Wnt2, Xbp1, Xiap, Xxylt1, Zap70, Zbtb14,
Zbtb46, Zbtb48, Zc3h4, Zcchc14, Zcchc2, Zdhhc12, Zdhhc3, Zdhhc7, Zfand2a, Zfp41, Zfp64, Zfpm1, Zfyve1, Zmym3, Zmynd19, Zswim5, Zxdc
